Gene list: CPC006 HA1E 6H-fgin-1-27-10.0
Species: Homo sapiens
Database: Enrichr library LINCS L1000 Chem Pert
Set type: genes differentially expressed after treatment with a drug or compound
Resource: https://clue.io/

Up-regulated or higher (42):
- AKT3 (AKT serine/threonine kinase 3)
- CDC14B (cell division cycle 14B)
- ST3GAL6 (ST3 beta-galactoside alpha-2,3-sialyltransferase 6)
- ARID3B (AT-rich interaction domain 3B)
- PTPN21 (protein tyrosine phosphatase non-receptor type 21)
- ATP6V0E1 (ATPase H+ transporting V0 subunit e1)
- ITGA7 (integrin subunit alpha 7)
- SMNDC1 (survival motor neuron domain containing 1)
- ASAP2 (ArfGAP with SH3 domain, ankyrin repeat and PH domain 2)
- BIRC2 (baculoviral IAP repeat containing 2)
- EPHB1 (EPH receptor B1)
- ALG8 (ALG8 alpha-1,3-glucosyltransferase)
- ZXDB (zinc finger X-linked duplicated B)
- BHMT2 (betaine--homocysteine S-methyltransferase 2)
- PTPN1 (protein tyrosine phosphatase non-receptor type 1)
- COL11A1 (collagen type XI alpha 1 chain)
- CALCRL (calcitonin receptor like receptor)
- ATF4 (activating transcription factor 4)
- ABI2 (abl interactor 2)
- ESR1 (estrogen receptor 1)
- ALG12 (ALG12 alpha-1,6-mannosyltransferase)
- CENPS (centromere protein S)
- EMG1 (EMG1 N1-specific pseudouridine methyltransferase)
- ATF5 (activating transcription factor 5)
- NT5DC2 (5'-nucleotidase domain containing 2)
- ITGB3 (integrin subunit beta 3)
- LGR5 (leucine rich repeat containing G protein-coupled receptor 5)
- APMAP (adipocyte plasma membrane associated protein)
- HLA-DRA (major histocompatibility complex, class II, DR alpha)
- BID (BH3 interacting domain death agonist)
- PNLIPRP2 (pancreatic lipase related protein 2 (gene/pseudogene))
- FOXF1 (forkhead box F1)
- ANK1 (ankyrin 1)
- MRPL24 (mitochondrial ribosomal protein L24)
- XK (X-linked Kx blood group antigen, Kell and VPS13A binding protein)
- LAG3 (lymphocyte activating 3)
- AGL (amylo-alpha-1,6-glucosidase and 4-alpha-glucanotransferase)
- NPY (neuropeptide Y)
- NR2F6 (nuclear receptor subfamily 2 group F member 6)
- RAC2 (Rac family small GTPase 2)
- CDK12 (cyclin dependent kinase 12)
- ATXN2L (ataxin 2 like)

Down-regulated or lower (35):
- ADH5 (alcohol dehydrogenase 5 (class III), chi polypeptide)
- AGBL5 (AGBL carboxypeptidase 5)
- ALDOB (aldolase, fructose-bisphosphate B)
- ARHGAP15 (Rho GTPase activating protein 15)
- BCAN (brevican)
- CALML4 (calmodulin like 4)
- CASP1 (caspase 1)
- CCPG1 (cell cycle progression 1)
- CDC45 (cell division cycle 45)
- CEP85 (centrosomal protein 85)
- CIB2 (calcium and integrin binding family member 2)
- CLDN7 (claudin 7)
- COL8A1 (collagen type VIII alpha 1 chain)
- CTNNA1 (catenin alpha 1)
- DHRS2 (dehydrogenase/reductase 2)
- EGFR (epidermal growth factor receptor)
- FAM120A (family with sequence similarity 120 member A)
- FGFR2 (fibroblast growth factor receptor 2)
- FMO2 (flavin containing dimethylaniline monoxygenase 2)
- FN1 (fibronectin 1)
- GFRA2 (GDNF family receptor alpha 2)
- GOLGB1 (golgin B1)
- GYG2 (glycogenin 2)
- H3C11 (H3 clustered histone 11)
- HOXD3 (homeobox D3)
- HTR3A (5-hydroxytryptamine receptor 3A)
- IRF5 (interferon regulatory factor 5)
- MICALL1 (MICAL like 1)
- NREP (neuronal regeneration related protein)
- PPIB (peptidylprolyl isomerase B)
- PSMC6 (proteasome 26S subunit, ATPase 6)
- RFC2 (replication factor C subunit 2)
- SEC22B (SEC22 homolog B, vesicle trafficking protein)
- YRDC (yrdC N6-threonylcarbamoyltransferase domain containing)
- ZW10 (zw10 kinetochore protein)
